Organism: Mus musculus
Source: Enrichr library RNAseq Automatic GEO Signatures Mouse
Set type: genes differentially expressed between conditions of a GEO RNA-seq study

Up-regulated or higher (250):
Zmym1, Mettl16, Parp1, Lgmn, Kdm5b, Gabarapl2, Gm44715, Rps8, Nup62cl, P4ha1, GM21833, Rps15a, Myh13, Smtnl2, Gm42669, Caps2, Tfcp2l1, Nanog, Smc1b, Esrrb, Kdm1a, Tet1, Zfp42, Rpl37rt, Tfpi,
Sod2, Ckb, Kmt2c, Eif2s2, Zfp534, Smarcad1, Srgn, Rbpj, Zfp978, Rest, Lama1, Mga, Gm21411, Mtf2, Trap1a, Ncor1, Ddc, Hsp90aa1, Zfp981, Gm20430, Cacybp, Gm13230, Pcsk6, AC182748.3, Mybl2,
Rdm1, Gm10359, Jam2, AC132444.6, C77370, Myof, Glul, Spink1, Mmrn2, Dlc1, Gm17132, Rnf17, Enah, Scn3a, Fabp3, Polr3b, Inhbb, Brwd1, Gm10273, Gm17131, GM21750, Zfp59, Zfp985, Gm15459, Pign,
Mdm4, Ino80, H2ac14-ps, Fgf4, Ccdc43, Gm37102, Msh6, Mcm3ap, Rif1, Ak4, Gm8935, Setx, Gm28661, Pag1, Aard, Hck, Lamc1, Rpl15-ps6, Gm12671, Hmmr, Cd84, Eif2b3, Gtf2h1, Pcnt, Ubb,
Zbtb2, Pdcd5, Adamts9, Kdm3a, Lrrc2, H2bc14, Lamb1, Zfp697, Trim28, Dync1li1, Rnf213, Senp3, Enox1, H3c10, Rpl39l, Dppa5a, Rhox5, Gm13147, Esco2, GM21897, Rex2, Trim25, Gm45038, Rps17, Epha4,
Eif4a1, Cubn, Plekhg1, Acadm, Zfp600, Qki, Tcl1, Rps4l, Gm4631, Dnajc6, Ccnk, Zbtb44, Upp1, Tubb2b, Pecam1, Adprh, Morc1, Reg2, Cox6c, Col4a1, Cep57l1, Rpl10l, Nr0b1, Ifitm2, Gm42857,
Zfp57, Dnmt3l, Gm37515, Arih2, Ncoa1, Zfp229, Mcf2, Rpl37a, Gm21596, Zfp979, Gm2381, Abtb3, Tmem72, Zscan4f, Zfp638, Cdc5l, Bicral, Zfp998, Macf1, Gm42927, Akap19, Acaa2, Zfp654, Ttn, Gm15536,
Lap3, Nanp, Hnf4a, mt-Co1, Golm1, Glo1, G3bp2, Fbxo15, Gm17067, Kat6b, GM21962, Rpl10a, Ccdc107, Chchd2, Vps54, Dpys, Manba, Zfp607b, Klhl13, Gm7666, Zfp488, Usp19, Pramel13, Tmem64, Usp9x,
Nop58, Nr5a2, Gm43540, Dennd1b, Adap1, Tfdp2, Zfp980, G430049J08Rik, Idh1, Arl14epl, H4c6, Myh6, Zfp984, Gm6916, Sf3b1, Mitf, Zscan4c, GM13225, Calcoco2, Hkdc1, Abcc5, Lrpap1, Ash2l, Eed, Dynlt1b,
Mllt6, Gm5559, Septin1, Inpp5d, Arhgap30, mt-Co3, Col4a2, Rps23, Zfp936, H2bc11, Styxl2, Bmi1, Tcea1, Tbx3, Gm10443, Npl, Tet2, Dppa2, Abcb1a, Stmn1, Hus1, Cobl, Wnk3, Nid1, Ifitm1

Down-regulated or lower (250):
Acsl3, Actg1, Adgrl2, Adk, Afdn, Aff4, Ahcyl, Ahnak, AI314180, Aif1l, Amfr, Amotl2, Anp32a, Anp32e, Anxa1, Anxa3, Apela, Arl4c, Arl5b, Atad1, Atp10a, Bbx, Bcl2l11, Bend4, Bex1,
Bzw1, Ca2, Cald1, Capn2, Cavin1, Ccdc9, Ccne2, Cd24a, Cdc20, Cdk6, Cdv3, Cenpb, Cep170b, Cgn, Chd7, Cldn6, Clic4, Cnn1, Cnn2, Cnn3, Col1a1, Col5a1, Colec12, Crk, Ctnna1,
Cxadr, Dbn1, Dcaf12l1, Ddr1, Ddx3x, Dnajc10, Dnmt3b, Dock11, Dsp, Dstn, Dusp4, Dusp6, Ebna1bp2, Eef2, Efnb2, Eif4a-ps4, Ell2, Emb, Enpp3, Epcam, Epha1, Epha2, F2rl1, Fabp5, Fam107b,
Fam169a, Fgfbp1, Flna, Flnb, Flnc, Fndc3c1, Foxk2, Fzd2, Gabpb2, Gapdh-ps16, Gbp2, Gbp2b, Gja1, Gls, Gm13456, Gm13772, Gm4149, Gm45062, Gm4617, Gm5575, Gm5641, Gm6166, Gm8226, Gmeb1, Gnai1,
Gnas, Gprc5c, Grb10, Grip2, Gsr, H1f4, Has2, Hmga1b, Hmga2, Hmgb1, Hnrnpa1, Hook1, Hspd1, Hspe1, Id1, Id2, Idi1, Igf2, Igf2bp1, Igf2bp3, Igfbp3, Impact, Irgm1, Irs2, Isyna1,
Itga3, Itga8, Itgb1, Ivns1abp, Jade3, Jmjd1c, Jph1, Kcnj3, Khdrbs1, Klf6, Klhl23, Krt18, Krt19, Krt8, Lamtor3l, Lin28a, Lin28b, Llgl1, Lpar4, Lpgat1, Lrrfip1, Lsm14a, Marchf5, Marcks, Mfap3l,
Mid1, Mid1ip1, Mt1, Mt2, Myh10, Nap1l1, Nefl, Nes, Npm1, Ola1, Paip1, Pbrm1, Pclaf, Pcna, Pdk1, Peg10, Phldb2, Pim2, Pkdcc, Pou3f1, Pphln1, Ppp1r2, Ppp3cb, Ppp4r4, Prickle1,
Prom1, Prss23, Prtg, Psat1, Ptk7, Rap1a, Rap1b, Rap2b, Rbm12, Rbm28, Rbms1, Rhobtb3, Rlim, Rnd3, Rnf128, Rock2, RP23-74O12.6, Rpl10a-ps1, Rpl17-ps8, Rps2-ps6, Rps25-ps1, Rps27, S100a10, S100a6, Scd2,
Sema3e, Setd7, Sfn, Slc16a3, Slc25a24, Slc27a2, Slc2a3, Slc38a1, Slc38a2, Slc39a10, Slc39a8, Slc4a7, Smarca1, Snrpb, Soat1, Sort1, Sox11, Specc1, Spred1, Srsf1, Ssbp3, Ssr1, Stag2, Steap2, Strbp,
Taf15, Tagln, Tfdp1, Thbs1, Tm9sf3, Tmem47, Tmsb4x, Tnks2, Tpm1, Tpm4, Tpt1, Trim44, Tubb6, Unc5b, Utp14a, Vash2, Vcl, Vgf, Vim, Vwa5a, Wdr55, Zdbf2, Zfp266, Zfp36l2, Zfp62

Set: Zbtb2 Novel Reader Unmethylated GSE101801 1
Study: GSE101801
